# Ketoconazole-25 mg/kg in Corn Oil-Rat-Liver-3d

Organism: Rattus norvegicus
Source: Enrichr library DrugMatrix
Set type: genes differentially expressed in rat or human cells and tissues after a compound
Resource: https://ntp.niehs.nih.gov/drugmatrix/

Up-regulated or higher (302):
A2m, Abcb11, Abhd14b, Abi1, Abtb2, Acaa1b, Acsl4, Adam10, Adra1d, Agxt2, Akap4, Akap6, Alb, Alpk3, Anapc2, Apoa1, Apoa5, Apoe, Araf, ARD1, Arf5, Asgr1, Asgr2, Asic3, Asxl1,
Tat, Atp5f1a, Atp5mc2, Atp6ap2, Atp6v1c1, Avpr1a, Azgp1, Baat, Banf1, Bcar3, Bcas2, Bri3, Bsg, Btf3, C9h2orf69, Capn9, Ccng1, Cdo1, Ceacam9, Cela1, Ces1c, CES5, Cfi, Chrna1, Chst10,
Cib1, Cisd1, Cldn3, Clic2, Clu, Clybl, Cnnm3, Cops9, Cox14, Cox7a2l, Cp, Cpt1a, Creb1, Crot, Crym, Csad, Cstb, Ctsl, Cxcl16, Cyb5a, Cyp17a1, Cyp1a1, Cyp1a2, Cyp2c6, Cyp2e1,
Cyp3a18, Cyp3a23-3a1, Cyp4b1, Ddx25, Decr1, Dhrs1, Dpys, Dram2, Dusp7, Ebpl, Echs1, Eef2k, Eif2s2, Eif4e2, Emc3, Emc6, Etf1, Exosc2, F10, Fabp7, Fetub, Fkbp1a, Flna, Folr1, Fth1,
Fzd5, G0s2, Gap43, Gars1, Gatad2b, Gc, Gchfr, Gda, Gdf15, Ghdc, Gjb1, Gk, Glod5, Glyatl2, Gna15, Gnmt, Gorasp1, Gpha2, Grhpr, Grm7, Gsr, Gsta2, Gsta3, Guk1, Haao,
Hacl1, Hadh, Hal, Hao2, Herpud1, Higd2a, Hipk3, Hrk, Iah1, Ibsp, Il2rb, Il6r, Ing4, Inpp5b, Katnbl1, Kcna2, Kcnt1, Khk, Kmt2b, Kti12, Lage3, Lamtor2, Ldha, Ldhd, Leng9,
LOC120101643, LOC690257, Lrpprc, Marchf9, Mat2b, Mbd3, Mbl1, Mcee, Mfsd2a, Mgat1, Mgmt, Mgst1, Mif, Mpc1, Mrpl9, Mrps25, Mrps5, Muc17, Myo9a, Ndufb8, Ndufs7, Nipsnap1, Nlrp6, Nme2, Npc2,
Nptxr, Nr0b2, Nrbp2, Nrep, Nudt4, Nup188, Nupr1, Odc1, Orm1, Osbpl9, P2rx2, Pabir1, Park7, Pck1, Pcsk7, Pde4d, Pecr, Perp, Pfdn5, Pfkfb1, Pgap6, Pgs1, Pkdcc, Pklr, Plat,
Plbd2, Pnpla2, Pc, Polg2, Pon1, Ppcs, Ppm1f, Ppp1r3c, Ppp4r3a, Prap1, Prdx4, Prickle3, Proc, Prodh2, Prph, Prpsap2, Psmd3, Ptpa, Ptpn7, Rab29, Rai14, Rbbp7, Rcl1, Rdh16, Rhoc,
Rita1, Rnls, Rpl39, Rpl6, Rps10, Rpsa, Rrp7a, S100b, Sap30bp, Sar1b, Sars1, Scn4a, Sema6a, Serpina3m, Serpina3n, Serpind1, Serpini2, Sert1, Setd1a, Shfl, Shmt2, Slc10a1, Slc14a2, Slc22a7, Slc25a20,
Slc25a33, Slc28a1, Slc50a1, Slc66a2, Slc6a13, Slc7a12, Slurp1, Smad5, Smim14, Sod1, Spon2, Spp2, Sptbn2, Srrm2, Sstr2, Stbd1, Stmp1, Sult1e1, Tacr1, Taldo1, Tbc1d9b, Timm8a1, Tln2, Tmem147, Tmem176a,
Tmem205, Tmt1a, Tnfrsf11b, Tob2, Trap1, Trappc6a, Trnt1, Tsku, Txn1, Ube2b, Ugt2b15, Upb1, Usp2, Vamp1, Vamp4, Vkorc1, Vps29, Vps51, Wnk4, Wsb2, Xirp1, Xylb, Ypel3, Zfand6, Zfp280d,
Zfp354a, Zranb3

Down-regulated or lower (298):
Rpl23, Cxxc5, Slc38a3, Ca3, Psma4, Rps15, Atf3, Napa, Comt, Ccnl1, Ola1, Fgb, Sephs2, LOC100910973, Net1, Atp5mf, RGD1561181, Mal2, Tst, Hnrnpm, Gamt, Cisd3, Hp, Chchd3, Cdc42,
Serpina3c, Il33, Dgat2, Tcp1, Tmem256, Gbe1, Gstt3, Phb2, Rps19, Fahd2a, Acsl1, Tmed2, Pfdn1, Snx3, Nek9, Sdc2, Hspe1, Nlgn2, Fam120a, Atp5mc3, Acss2, Fads2, Tmed10, C1qc, Eif5,
Ssr1, Acadvl, Mdh2, Tm4sf4, Hnrnpk, Ppif, Selenop, Tmem97, Pgrmc1, Smagp, Secisbp2l, Ldhal1, Nqo1, Cpb2, Dnajc9, Foxa2, Uso1, Zc3h15-ps3, Rpl12, Swi5, Ostf1, Papss2, Eci3, Gucy1b2, Hmgn1,
Rpl10, Irak1, Ttn, Hspa8, Cycs, Rps8, Snw1, Slc2a2, Stt3b, Vtn, Bcap31, Fmo5, Kdelr2, Kynu, Pemt, Ctsc, RGD1309362, Nt5e, Ier2, Cyp51, Depp1, Psmc4, G6pc1, Tmem150a, Hrg,
Hspa5, Rcbtb2, Dnajc15, Ppp3ca, Ran, Fbxw5, Me1, Cept1, Glul, Ndufa5, Hhex, Gstm1, Spcs3, Psmc2, Pon2, Atp2b1, Otc, Serf2, Pigr, Csde1, Ppa1, Acox2, Apoa2, Urod, Rbis,
Id2, Ugp2, Plpp3, C3, Fh, Tmed9, Ube2l6, Enpp3, Ndufb10, Psma2, Tyrobp, Cyp2c11, Fads1, Mvd, Pmvk, Cdc50a, Puf60, Irf2bpl, Ccl6, Zfp36, Psmb4, Cdh17, Eif5b-ps1, Osgin1, Fasn,
Etfb, Acly, Tomm22, Rps6, Ndufv2, Lypla1, Cyb5b, Ahcy, Tubb4b, Rbp1, Btg2, Arap1, Babam2, Psmd4, Stac3, Lman1, P4hb, Esd, C1qb, Ankrd13c, Plk2, Creld2, Acox1, Serp1, RGD1565157,
Adh1c, Cideb, Cox19, C1qbp, Ip6k1, C18h18orf32, Cope, Uqcrc2, Sec22b, SULT1C1, Zfhx4, Rdh7, Sdhb, Psmc5, Reln, Psmd2, Derl1, Slc25a10, Cyp2c22, Lamp1, Dnajc3, Plg, RGD1564906, Insig2, Dcxr,
Echdc1, Pitpnb, Acta2, Gnpnat1, Rnase4, C1qa, Fdft1, Retsat, Acadm, Dstn, Pts, Hmgcs1, Nsdhl, Zfp36l1, Tsc22d1, Fmo1, Itih4, Tram1, Klf6, Tmed7, Tmem14c, Uqcrh, Aifm1, Copz1, Akap17a,
Dab2ip, Psme1, Sec23b, Aox1, Aif1, Cd74, Cltc, Mat1a, Slc25a30, LOC100125365, Son, Minpp1, Ftcd, Rps5, Aldh3a2, Cxcl12, Cyp2a2, Selenof, Adipor2, Hacd2, Fabp1, Eef2, Pnp, Rps3a, Nr1h3,
Rbm8a, Apoc1, Manf, Pah, C5l1, Copa, Myh9, Tent2, Acaa2, Rpl32, Srd5a1, Atp5mc1, H1f0, Gadd45a, Crem, Ang, Pnrc1, Vdac2, Nfe2l2, Pdk4, Nfib, Samm50, Pgk1, C4bpb, Abcc6,
Apoo, Itih3, Ubqln1, Masp2, Hspb3, Mtarc2, Serping1, Rpl10a, Cmpk1, Akr1c14, Slc34a2, RT1-Da, Psma5, Bkgd, Map2k5, Pdia3, Pdia4, Gckr, Smpd1, HSD3B, Csrp1, Tfrc, Atp5po
